# BRD-K63504947_-666_MCF7_24.0_h_10.0_um

Organism: Homo sapiens
Source: Harmonizome dataset LINCS L1000 CMAP Signatures of Differentially Expressed Genes for Small Molecules
Set type: small molecule perturbation
Association: gene-small molecule associations by differential expression of gene following small molecule perturbation
Measurement: gene expression by L1000 assay

Increased expression (39):
- CHAC1 (ChaC glutathione specific gamma-glutamylcyclotransferase 1)
- TRIM16 (tripartite motif containing 16)
- ME1 (malic enzyme 1)
- NID2 (nidogen 2)
- NEFL (neurofilament light chain)
- DLK1 (delta like non-canonical Notch ligand 1)
- HSPB8 (heat shock protein family B (small) member 8)
- S100A10 (S100 calcium binding protein A10)
- CYP1A1 (cytochrome P450 family 1 subfamily A member 1)
- SNAI2 (snail family transcriptional repressor 2)
- AKR1C1 (aldo-keto reductase family 1 member C1)
- SGK1 (serum/glucocorticoid regulated kinase 1)
- IFNGR1 (interferon gamma receptor 1)
- PIEZO1 (piezo type mechanosensitive ion channel component 1 (Er blood group))
- TAC1 (tachykinin precursor 1)
- NAMPT (nicotinamide phosphoribosyltransferase)
- TXNRD1 (thioredoxin reductase 1)
- UCHL1 (ubiquitin C-terminal hydrolase L1)
- TSPAN7 (tetraspanin 7)
- ALDH3A1 (aldehyde dehydrogenase 3 family member A1)
- PIR (pirin)
- NR0B1 (nuclear receptor subfamily 0 group B member 1)
- TIPARP (TCDD inducible poly(ADP-ribose) polymerase)
- AKR1C3 (aldo-keto reductase family 1 member C3)
- TCTA (T cell leukemia translocation altered)
- ID1 (inhibitor of DNA binding 1)
- TSKU (tsukushi, small leucine rich proteoglycan)
- HMOX1 (heme oxygenase 1)
- PGD (phosphogluconate dehydrogenase)
- EHD3 (EH domain containing 3)
- AKR1B10 (aldo-keto reductase family 1 member B10)
- 1060P11.3
- HSPA6 (heat shock protein family A (Hsp70) member 6)
- DDIT4 (DNA damage inducible transcript 4)
- ABCC3 (ATP binding cassette subfamily C member 3)
- NEFH (neurofilament heavy chain)
- PLBD1 (phospholipase B domain containing 1)
- CEBPD (CCAAT enhancer binding protein delta)
- ABHD4 (abhydrolase domain containing 4, N-acyl phospholipase B)

Decreased expression (24):
- ALCAM (activated leukocyte cell adhesion molecule)
- CCND1 (cyclin D1)
- CHN1 (chimerin 1)
- CTSC (cathepsin C)
- DSP (desmoplakin)
- EIF4G1 (eukaryotic translation initiation factor 4 gamma 1)
- EIF5A (eukaryotic translation initiation factor 5A)
- EVL (Enah/Vasp-like)
- FEZ2 (fasciculation and elongation protein zeta 2)
- IFI27 (interferon alpha inducible protein 27)
- IFIT1 (interferon induced protein with tetratricopeptide repeats 1)
- IQGAP1 (IQ motif containing GTPase activating protein 1)
- ISOC1 (isochorismatase domain containing 1)
- MT1E (metallothionein 1E)
- MUC1 (mucin 1, cell surface associated)
- PEG10 (paternally expressed 10)
- PRSS23 (serine protease 23)
- RAB31 (RAB31, member RAS oncogene family)
- SFRP1 (secreted frizzled related protein 1)
- SON (SON DNA and RNA binding protein)
- TMPRSS3 (transmembrane serine protease 3)
- TNC (tenascin C)
- TRPS1 (transcriptional repressor GATA binding 1)
- TTC3 (tetratricopeptide repeat domain 3)
